# RAG1

Organism: Homo sapiens
Source: Harmonizome dataset LINCS L1000 CMAP CRISPR Knockout Consensus Signatures
Set type: gene perturbation
Association: gene-gene associations by differential expression of gene A following perturbation of gene B
Measurement: gene expression by L1000 assay

recombination activating gene 1. The protein encoded by this gene is involved in activation of immunoglobulin V-D-J recombination. The encoded protein is involved in recognition of the DNA substrate, but stable binding and cleavage activity also requires RAG2. Defects in this gene can be the cause of several diseases. [provided by RefSeq, Jul 2008] (NCBI Entrez Gene Database, 5896)

Increased expression (249):
SSBP2, RPS4Y1, WDR7, ENO2, NFATC3, KIF20A, LTF, SFTPB, COPS7A, CHI3L1, TPSAB1, CRLF1, RAPSN, RXRA, FGFR3, IMPA2, LMO3, PTK2, XPO7, SFTPA2, ACACA, PGGHG, A2M, PAK1, CSRP3,
CXCL9, HMGCS1, GCLC, ADARB1, ANP32E, PTMS, TBCD, ZDHHC6, KANK2, STAT3, SOX9, THAP12, KDM5D, CIT, EIF2AK2, DGS2, FASN, SLIT2, HOPX, PRUNE1, CYP1B1, MELK, KRT16, LMNB2, LSS,
SLC37A4, LRBA, PMP22, GRIA2, EML3, TLK2, SRC, CDC25B, KIF18B, FOXM1, LRIG1, SFTPC, GGA1, COL4A2, FAM3C, TOP2A, EPHA4, TPI1, TUBB4B, DEPP1, RERE, TGM2, SKP2, DCLK1, EFR3A,
SLC1A3, SLC25A1, NRGN, MLF2, CP, IDO1, RRS1, HMG20B, KIF1B, SNRPB, UNC13B, UXT, FEN1, RPS5, CA9, MCM3, FLOT1, ENC1, SEPTIN9, SCGB1A1, GSTA4, GNAS, PLBD1, PLCB3, STK26,
NISCH, CCR1, KRT17, PMF1, C1QA, GCK, TSEN2, CENPF, KLHDC3, RPS6KC1, NOTCH3, AKT1, DENND4B, TNFRSF1A, CCDC92, ALG8, ACSL1, ADCY2, P4HB, DVL1, PRC1, INSIG1, TNIK, SNRPA, ELP1,
MAGED1, SMARCA4, BIRC5, ABCC4, SSX2IP, TESC, SEC14L1, GIMAP5, NNT, TSKU, NUSAP1, PLD3, HMGB1, TLN1, CDK2AP1, NT5DC2, CNN3, CHST2, DHRS11, RAB25, ASF1B, ANKRD17, FBL, TPX2, NEO1,
CLCN3, SLCO2B1, CNPY3, PKM, IL2RB, ATP2B4, NEK2, PHB2, TUBG1, MCOLN1, CEP55, HACD1, AQP4, PGRMC2, ANOS1, AGAP1, KCND3, NR2F1, SSRP1, MMP9, NUP188, PFKL, DROSHA, DAPK1, NAPA,
SRSF1, CTSH, DPYD, SMYD2, CD163, NKX3-1, UBE2S, LUC7L3, ZMIZ1, CHRM3, EIF1AY, GLO1, TIMELESS, PPP5C, MYO7A, MED22, PFN2, PIAS3, MBOAT7, RPA1, RACGAP1, SFTPD, PNKP, ACTN4, MTA1,
ARHGEF12, LIG1, KIF11, HMGB2, PEX6, PRPF31, MAOA, GARS1, CD2, DHCR7, DBP, ACIN1, RABL6, PAXIP1, KIF15, MCM6, NDRG3, PTGES2, NUCB1, IKBKE, MRTFB, MET, PDK3, NDUFB6, RANBP1,
MAP3K4, HDGF, NOL6, TMEM158, LBR, CAMK1, KRT1, TRIM37, GNA11, BBS1, SGMS1, ANKRD27, UBL3, MEA1, JAG2, KCNN4, MRPL9, VSIG4, HS2ST1, SLC2A4RG, LCP2, NPLOC4, REXO2, TLCD3A

Decreased expression (250):
ISG15, IFI27, MT1F, ATF3, MT1E, CXCL12, EIF5A, MT1X, EEF1A2, MT1G, CXCL8, MT1H, MT1HL1, IFI6, F2RL1, DHRS2, CDKN1A, AREG, MT2A, ADIRF, IFIT1, ISG20, METRN, SCGB2A1, PELI1,
TFF1, CRABP1, BIRC3, XIC, CFD, ADD3, TNFAIP3, IER5, CRIP1, RAB11FIP1, MX1, MAP1LC3B, CRYAB, ACKR3, MAL, SCGB2A2, HSPA1A, GPM6B, RND3, CA2, CHAC1, HTATIP2, SGK1, GPR137B, SCG5,
THBS1, ARID4A, PHLDA1, TFPI2, GREM1, GSTM3, HSPA2, MT1M, PEG3, ANXA1, SFRP4, ANK2, CSRP2, DNAJC12, ELF1, HSPH1, SLC38A2, LXN, SLC2A10, CYBA, ZBTB10, ARPC1B, HMOX1, CEMIP, HSPB8,
ADGRG6, RNASET2, NSG1, SP100, SCGB1D2, FOSB, LY96, ZNF721, ANXA3, SRPX2, RTN2, SLC12A2, G0S2, TNNT1, ROBO1, ASS1, IFNGR1, FILIP1L, RASSF2, DNMT3A, PROM1, ABAT, SEZ6L2, EIF5, ATP8B1,
PLK2, TPPP3, GOLGA8A, LGALS13, PTGER4, EDN3, ECM1, MUC2, SLC38A1, DNAJB4, PAN2, IRF7, TSPAN8, H2AC6, RGS4, MARCKS, RIPK2, DEFB1, ARHGAP29, GULP1, THBS2, MMP3, VAMP8, PTHLH, CTH,
BEX4, NDN, IL1R1, SNHG32, ATP6V0B, LEFTY1, KYNU, PLLP, MDK, MVP, NPTX2, CLEC11A, KCNJ16, NPIPB3, YPEL5, AOX1, HEPH, SERPINB2, RRAD, LMO2, L1CAM, HSPA6, CTSS, COL10A1, TAGLN,
PSAP, GUSBP3, GCH1, CAST, DKK3, IL1R2, ZNF165, DLK1, IFIT3, CALB1, FCGBP, UPP1, SERPINA5, AZGP1, VNN1, STK10, HSPD1, CXCL6, RARRES2, GREB1, PADI2, PTP4A1, SLC30A1, THBD, OLFML3,
GLIPR1, SPINK1, DCN, SLC1A1, SAT1, IGF2BP3, PITX3, ABCA8, TSPYL5, AKIRIN1, SEMA5A, AKAP12, UGT2B28, COL14A1, LCN2, PMAIP1, RRAGD, STC1, KLF10, GOLT1B, DDIT3, CLIC5, KRT19, TFPI, CHST15,
NR4A2, CST1, TUBB2B, NID2, MRPL18, TP53I3, IRF9, PLAAT3, ACTA1, STMN2, TAC1, NPY1R, IGF1R, HSBP1, PENK, CXCL2, TUBB6, COL11A1, JPT1, PFKFB3, ZFPM2, NEFH, EGR3, S100A10, FHL2,
MKNK2, CDKN1C, GLT8D2, NOLC1, MAGED2, RAB21, IGF2BP2, AOC1, XPNPEP1, CEACAM7, LRRFIP1, ARMCX1, CDV3, SSPN, PLIN2, PDGFRA, CLCA4, FSCN1, SNAPC1, DHRS9, PARP12, SLC26A3, ANXA2P2, C1orf54, MEG3

Link: https://ncbi.nlm.nih.gov/gene/5896
